Gene list: nalidixic acid-4691
Species: Homo sapiens
Database: Harmonizome dataset CMAP Signatures of Differentially Expressed Genes for Small Molecules
Set type: small molecule perturbation
Association: gene-small molecule associations by differential expression of gene following small molecule perturbation
Measurement: gene expression by microarray

Increased expression (100):
ADGRG2 AGFG1 AMPD3 ANGEL2 ANGPT4 BCL2L11 BMP5 CAMK2G CCT6B CDC14A CEP76 CLDN17 CLSTN2 CNTN1 CTNS CXCR4 DCBLD2 DCN DCX DFFB DGKE DIXDC1 EEF1D ELAC2 FBLN1
FBXO11 GAS7 GNRHR GRM8 GTF3C5 GTPBP1 H2AC14 H4C1 HSPG2 IDI2-AS1 KAZALD1 KCNIP1 KIT KLF2 KLHL20 KRAS KRIT1 LIMK2 LZTS3 MAPK7 MORC1 MUSK NDUFAF5 NOP16 NUDT18
NUP188 PARD6B PCDHB3 PCM1 PHLDB1 PHLPP2 PLEKHS1 PLK4 PSG4 PTGER3 PVR RAB6B RAI2 RFPL1 RGS6 RHBG RNASE2 RPL10L RPS3A RSPH14 RXRB SCAND2P SCD5 SERPINA5 SLC16A1
SLC1A7 SLC25A37 SLC5A5 SLPI SPARC SRCAP SRD5A3 SRSF7 STRN3 TAF1 TAOK3 TAPBP TESC TLE2 TMEM242 TMT1A TOP3A VDAC3 XYLB ZNF204P ZNF286A ZNF652 ZNF675 ZNF682 ZNF750

Decreased expression (99):
- DNAJC3 (DnaJ heat shock protein family (Hsp40) member C3)
- SCAI (suppressor of cancer cell invasion)
- TRPC5 (transient receptor potential cation channel subfamily C member 5)
- IL4R (interleukin 4 receptor)
- MYLK (myosin light chain kinase)
- EEF2KMT (eukaryotic elongation factor 2 lysine methyltransferase)
- TUBA3D (tubulin alpha 3d)
- PIP5K1A (phosphatidylinositol-4-phosphate 5-kinase type 1 alpha)
- ABCA12 (ATP binding cassette subfamily A member 12)
- LOC202181
- CORO1A (coronin 1A)
- KPNA5 (karyopherin subunit alpha 5)
- DDX54 (DEAD-box helicase 54)
- HIRA (histone cell cycle regulator)
- SH2D4A (SH2 domain containing 4A)
- XAB2 (XPA binding protein 2)
- RNF19A (ring finger protein 19A, RBR E3 ubiquitin protein ligase)
- OR7E156P (olfactory receptor family 7 subfamily E member 156 pseudogene)
- ITGA3 (integrin subunit alpha 3)
- VLDLR (very low density lipoprotein receptor)
- GLS2 (glutaminase 2)
- RAB3IL1 (RAB3A interacting protein like 1)
- SP1 (Sp1 transcription factor)
- PKD1L1-AS1 (PKD1L1 antisense RNA 1)
- IKBKE (inhibitor of nuclear factor kappa B kinase subunit epsilon)
- PODXL2 (podocalyxin like 2)
- H2BC15 (H2B clustered histone 15)
- KRT8P12 (keratin 8 pseudogene 12)
- NPIPB3 (nuclear pore complex interacting protein family member B3)
- SAA3P (serum amyloid A3, pseudogene)
- FLJ22184
- PDE6C (phosphodiesterase 6C)
- ALOX12P2 (arachidonate 12-lipoxygenase pseudogene 2)
- USB1 (U6 snRNA biogenesis phosphodiesterase 1)
- OAS3 (2'-5'-oligoadenylate synthetase 3)
- STX1A (syntaxin 1A)
- UPK2 (uroplakin 2)
- TMEM132A (transmembrane protein 132A)
- LRCH1 (leucine rich repeats and calponin homology domain containing 1)
- ZBTB22 (zinc finger and BTB domain containing 22)
- FLJ21369
- ETNK2 (ethanolamine kinase 2)
- ACSL4 (acyl-CoA synthetase long chain family member 4)
- CYP4F11 (cytochrome P450 family 4 subfamily F member 11)
- C5 (complement C5)
- KDM7A (lysine demethylase 7A)
- CRY2 (cryptochrome circadian regulator 2)
- SLC29A3 (solute carrier family 29 member 3)
- TLN1 (talin 1)
- HMG20A (high mobility group 20A)
- KMT5A (lysine methyltransferase 5A)
- PRKACG (protein kinase cAMP-activated catalytic subunit gamma)
- SLC12A8 (solute carrier family 12 member 8)
- KLK5 (kallikrein related peptidase 5)
- CAMK1 (calcium/calmodulin dependent protein kinase I)
- PAIP2B (poly(A) binding protein interacting protein 2B)
- ANKZF1 (ankyrin repeat and zinc finger peptidyl tRNA hydrolase 1)
- SND1-IT1 (SND1 intronic transcript 1)
- TET3 (tet methylcytosine dioxygenase 3)
- SLIT2 (slit guidance ligand 2)
- KDM8 (lysine demethylase 8 (putative))
- POLL (DNA polymerase lambda)
- ALPK1 (alpha kinase 1)
- TRAIP (TRAF interacting protein)
- PLEKHM2 (pleckstrin homology and RUN domain containing M2)
- A4GALT (alpha 1,4-galactosyltransferase (P1PK blood group))
- DEAF1 (DEAF1 transcription factor)
- NEUROD1 (neuronal differentiation 1)
- SPTLC3 (serine palmitoyltransferase long chain base subunit 3)
- C22orf46P (chromosome 22 open reading frame 46, pseudogene)
- DSCAM (DS cell adhesion molecule)
- CIRSR (corepressor of RBPJ and splicing regulator)
- PRF1 (perforin 1)
- CCP110 (centriolar coiled-coil protein 110)
- FBXW7 (F-box and WD repeat domain containing 7)
- KCNK12 (potassium two pore domain channel subfamily K member 12)
- ERN2 (endoplasmic reticulum to nucleus signaling 2)
- ELSPBP1 (epididymal sperm binding protein 1)
- DNALI1 (dynein axonemal light intermediate chain 1)
- TMEM212 (transmembrane protein 212)
- TUBB2B (tubulin beta 2B class IIb)
- CHST11 (carbohydrate sulfotransferase 11)
- RCN1 (reticulocalbin 1)
- CD79B (CD79b molecule)
- SPINK5 (serine peptidase inhibitor Kazal type 5)
- MRPL52 (mitochondrial ribosomal protein L52)
- SPINK1 (serine peptidase inhibitor Kazal type 1)
- HSPB6 (heat shock protein family B (small) member 6)
- LIN7A (lin-7 cell polarity scaffold A)
- PPT2 (palmitoyl-protein thioesterase 2)
- GPR87 (G protein-coupled receptor 87)
- ELOA2 (elongin A2)
- MBL1P (mannose binding lectin 1, pseudogene)
- BFSP1 (beaded filament structural protein 1)
- GPC3 (glypican 3)
- GADD45G (growth arrest and DNA damage inducible gamma)
- DNAL4 (dynein axonemal light chain 4)
- PTPRCAP (protein tyrosine phosphatase receptor type C associated protein)
- EYA3 (EYA transcriptional coactivator and phosphatase 3)
